MRPS17
Homo sapiens, CM4AI KOLF21J CRISPRi Gene Perturbation Atlas, Harmonizome

Up-regulated genes (240):
GJB3, LIPJ, MAGEA8, FSCN2, OR56B1, DYNC2I1, NCCRP1, TMIE, MTMR14, CDHR5, METTL9, UPK3B, APOF, CYP4A11, FSCB, KLF4, PRAP1, KCND1, PLET1, PELI3, EXTL1, R3HDML, TRIM29, NANOGP8, SLC26A1,
LIPA, ADAM9, PDCL3, SLC35G6, PRB2, PLAAT3, TREH, CIAO1, PPRC1, DDX4, TAGLN, IPO7, GCSAML, TAS2R43, MOB1A, ASIC4, UCP3, SCEL, COX6C, ZNF776, SLC38A3, DDX24, PYGO1, COL8A1, SLC40A1,
LRMDA, STX3, ZNF726, CD96, CXorf58, CRH, RPS20, OXGR1, NARS1, FXYD2, FNDC5, ROM1, RUNDC3B, APOH, TSHZ1, NSG2, CATSPERZ, ISL1, SRL, H2AC4, GABRB1, RASSF5, VSIR, SVOP, RPL37A,
LRAT, TIMD4, GOLGA6L7, CDKN2B, GP1BB, SLC39A4, GARIN6, NANOG, PACSIN1, OR10AG1, SPDEF, HHEX, LIN54, NUTM2D, CLEC6A, PIK3C2B, TPTE, STXBP6, IGFL3, GABRB3, GTSF1, KCNG4, CLN6, RBFOX1, IL22RA2,
UNC93A, GPX2, TACSTD2, POU5F1, COPG1, AQP3, ECHDC1, ZNF200, MSL2, DDX31, SCN3A, NSD2, RTL1, EEF1A1, ODR4, DNAH8, LRTM2, SH3TC2, CACNG2, PIRT, PAPOLB, SPDYC, NPFFR1, KCNA1, NAA11,
P2RY1, ABCB11, GPR34, CCN6, TBCA, IGF2BP3, COX8C, MT1X, CLCN4, BDNF, RPL23A, HCLS1, TMEM64, TPPP, SH2D4B, AMY2B, PON1, B3GNT8, DPP8, CCR9, ZNF2, C13orf46, DYNLT2, POU4F1, ERVV-1,
OR14K1, CHIT1, DNAJB13, FRMD1, RMI2, GMDS, RNF44, DRD1, FAM163A, FAM86B2, RGPD4, ITIH2, EIF5A2, SLC11A1, KIF4B, FPR1, AP1S3, GJA3, FAM240C, JAML, PIGX, SNX5, GMFB, CDCP2, HSPB6,
ADA2, DCDC2B, SNTN, RPS17, NWD1, PNPLA5, MTHFD2, NIPSNAP3B, TNRC6C, ETV3L, PPP3CA, DNAI7, DISP2, SPATA9, CFAP99, GULP1, MSC, MAGED4, TSPAN19, CDC40, GJA1, H2BW2, C16orf54, H3C6, ARHGEF28,
ASCL2, SLAIN1, OTOP3, PTGER3, NFE2L1, PCDHGA11, PAWR, ASPA, EIF1, C22orf31, MEGF8, ATAD3C, SIGLEC15, GBP6, OTOS, IRF4, DDN, WARS1, MIXL1, POU3F1, NOX1, NSD3, NUPR1, PCDHA6, BYSL,
JPH2, SYCP3, ESYT2, POU3F3, PSMD2, CPSF4L, CIROZ, ODF1, C10orf67, GIGYF2, REN, HERC4, C22orf23, MAPK8IP2, PRR18
